Organism: Homo sapiens
Source: Enrichr library LINCS L1000 Chem Pert Consensus Sigs
Set type: genes differentially expressed after treatment with a drug or compound
Resource: https://maayanlab.cloud/sigcom-lincs/#/Download

Up-regulated or higher (244):
CFD PDLIM5 PUF60 HEATR1 SLC29A1 PMEPA1 AKR7A3 MXRA8 GUCY1A1 DEGS1 KLF11 TAGLN TIAM1 CIDEA BMP2 DHCR7 EXT1 PTGIS LYZ NUTF2 SDC1 DPT PPBP SFRP4 RRBP1
PUDP TFPI2 FRZB ZFPM2 SPINK1 TTC39A UCHL3 ELOC CYP4B1 PTGS2 TENT4A SLBP IPO13 INHBA KRT18 PSMD13 DTYMK BRD4 SMC1A KRT7 HOMER3 AKR1C1 ANKRD11 FEN1 PRKDC
CGA ITIH5 IL11 THBS4 BYSL UPP1 TNNT1 TMEM158 LAP3 AKR1C2 MDK GPNMB CILP C2CD5 SSBP2 CRISPLD2 TMX4 DCLK1 NEFH CHAC1 PLAAT3 ZNF593 CHIC2 TBC1D9 ZBTB18
SMYD3 MFAP2 TMPRSS3 PLK1 UCP2 MAZ COL9A1 SLC52A2 ADAT1 MEA1 RARRES2 STAB1 GEM LSM5 HELLS SNRPG PCNA FBLN1 SLCO3A1 DENND1B BLNK PPP2R1B HSPA6 CD320 LXN
COMP TXNL4A RCAN1 PPP2R3B TXNDC9 SELENOP RNF24 AXL ADIPOQ TYROBP RIN2 MXRA5 LAMB1 NSDHL LTBP4 ARPC4 RBP1 CLEC7A SCGB1D2 CDCA4 LSM2 SQLE PHTF2 CKLF LRRC15
SPHK1 PAK1IP1 COL16A1 CPB1 FUT1 THBS2 FANCG PBX3 TSPAN15 THBS1 IL7R NPY1R HNRNPL RPN1 REG1B SLC20A1 COL14A1 PXDN SIRT3 LAMP5 TLR2 EIF1AX PPP1R1A ANGPTL2 FHOD1
ENPP1 BGN BOP1 CNIH4 FAP ITGB1BP1 HOMER2 ASNS NXN PRDX2 ESR1 FGL2 RTN1 MBP MCM4 CCNE2 RUVBL1 WT1 LRRC17 VEGFA G0S2 PLXNC1 FIS1 LPAR2 AHR
LAT2 NFKBIE PDLIM7 AMIGO2 RAP1GAP2 RTN2 MCM7 ALG5 FST DACH1 ATP5ME SRM RGS5 LDOC1 ELK3 FBLN2 SCUBE2 SLC30A1 GREM1 SYBU MCM6 OSBPL8 TGFB1 STEAP3 SCG5
ASPN INAVA NVL CDKN1C THY1 FAM50A CYP1B1 TGFBI NNMT CD36 DSE PDGFRL NAA50 PAK1 COL10A1 LY6E CXCL14 MRPL13 PIM1 REEP1 RBM26 ECM1 ELN PRKAR2B SPCS3
IGF1 NUDC TPM4 GRB14 LYPD1 CNPY3 MAP7D1 PTP4A3 PLAT CSK FZD2 NOP56 SAMSN1 GINS1 EPHB2 MICU2 PDLIM3 NUP85 LST1

Down-regulated or lower (247):
ABAT, ABLIM1, ACVR1B, ADAM10, ADI1, AHCYL1, AHNAK, AK4, AKAP12, AKR1C3, ALDH1A1, ALDH6A1, ANGPT1, ANXA1, ANXA11, AOC1, AQP1, AQP4, ARID5B, ASXL2, ATP5MC2, ATXN1, B2M, BCL11A, BEX3,
BTN3A2, CANT1, CAPN3, CARMIL1, CASP7, CAST, CAV2, CCDC28A, CCL18, CCNG1, CCR7, CD164, CD34, CD48, CD59, CD69, CD83, CEACAM1, CEACAM6, CEACAM8, CERS2, CHI3L1, CHIT1, CHPT1, CITED2,
CLCA4, CLCN3, CLDN10, CLEC2B, CNN3, COG5, COL21A1, COMT, COX7A2L, CP, CRISP3, CRYM, CXCL1, CXCL2, CXCL5, CXCL8, CYCS, DAB2, DAZAP2, DDX3Y, DEFB1, DKK1, DLK1, DNAJA3, DNAJB2,
DPH5, DRC9, EDEM3, EGLN1, EHF, EIF1AY, EIF3D, ELANE, ELOVL5, EMX2, ENC1, ERAP2, ETHE1, ETNPPL, EZR, FABP7, FAM171A1, FBXO11, FGFR3, FKBP1B, FOXC1, FSTL1, FXR1, FXYD3, GABRP,
GAD1, GALNT12, GASK1B, GATM, GLUL, GNA13, GNAI1, GPC4, GPM6B, GSDMB, GSN, GYPC, HIGD2A, HLF, HP, HPGD, HPGDS, HSD17B11, HSP90AA1, HSPA2, HSPD1, IFI27, IGFBP2, IKZF1, IPO7,
IRF6, IRS2, ITGA6, ITM2A, KCNJ2, KDM5D, KIF20A, KLF2, KLF4, KLF9, KLHL24, KLK10, KLK11, KRT5, LAMP3, LASP1, LETMD1, LMO4, LTA4H, LTF, LY75, MAGEA6, MAL, MAOB, MCCC2,
MED23, MED24, MFHAS1, MGST3, MMP12, MSRA, MT1E, MT1F, MT1G, MT1HL1, MUC5B, MXI1, MYB, NCOA4, NME4, NPR3, NRN1, ODAM, OXA1L, PAN2, PBK, PDE4B, PDE4DIP, PDXDC1, PDZK1IP1,
PFKP, PI3, PIP5K1B, PLPP3, PLSCR1, PLSCR4, PON2, PPP1R3C, PROM1, PRTN3, PTGER4, PURA, R3HDM2, RALB, RASGRP1, REEP5, RGCC, RHOB, RHOBTB3, RPL14, RPS6KA2, RRAGD, RSRP1, S100A10, SAT1,
SATB2, SELL, SERPINA3, SERPINB1, SERPINB3, SERPINB4, SERPINE2, SGPP1, SLC15A2, SLC26A2, SLC2A10, SLC2A5, SLC44A4, SLC4A4, SLC6A14, SNAPC1, SOSTDC1, SPATS2L, SPP1, SPTBN1, SSX1, STATH, SYT17, TARBP1, TCF12,
TENT5A, TF, TFPI, TGFBR2, TGFBR3, TGM2, TMOD3, TMPRSS2, TNFSF10, TPD52L1, TRIM22, TSPAN8, TUBB2A, TXNIP, TYRP1, UQCRC2, WFDC1, WFDC2, WIF1, ZBTB10, ZNF277, ZNF395

Gene set: Favipiravir
